Organism: Homo sapiens
Source: Harmonizome dataset Tahoe Therapeutics Tahoe 100M Perturbation Atlas
Set type: drug perturbation
Association: gene-drug perturbation associations by differential expression of gene following drug perturbation
Measurement: gene expression by RNA-seq

Increased expression (100):
HSP90AB1, HNRNPA2B1, HSPA5, MKI67, HNRNPA1, PTMA, YWHAE, WDR43, THBS1, SET, EEF1A1, LUC7L3, ZNF292, IQGAP1, NPM1, POLR2B, KIF5B, PPP6R3, KMT2E, ARHGAP21, HNRNPDL, SUPT5H, DNAJC5, SNRNP200, KDM3A,
MEF2A, UBR4, HMGB2, H1-4, OLA1, MB21D2, KDM6A, RPS7, USP15, SMG7, BAZ1A, HNRNPU, CDK6, SH3RF2, PRKAG2, BZW1, APP, PSMD11, SERBP1, HSPA9, P4HB, ANKRD11, EIF3A, LUZP2, ZBTB35,
CANX, HSPA4, SRP72, HNRNPD, NONO, APBB2, UBE2V1, SPTBN1, RTF1, THRAP3, RPL6, PSME4, ZFAND3, EIF4G1, PDIA4, TTC17, PDAP1, FOXG1, GNB1, VGLL3, CHCHD3, AP2B1, DDX3X, TNFRSF19, ZCCHC8,
FIP1L1, DNAJB6, CRY1, H2AZ2, CLSPN, USP22, PPP2R2A, AFF1, ZNF608, PGPEP1L, PNN, SP3, ZNF451, SLC16A1, CACNA2D1, RPL14, PPIL4, YAP1, BRCA1, AGO3, BCLAF1, KIF11, LIN28B, SRRT, EIF4A2

Decreased expression (100):
- VIM (vimentin)
- PABPC1 (poly(A) binding protein cytoplasmic 1)
- COL11A1 (collagen type XI alpha 1 chain)
- RPS6 (ribosomal protein S6)
- GAPDH (glyceraldehyde-3-phosphate dehydrogenase)
- ITGAV (integrin subunit alpha V)
- PPP1R12A (protein phosphatase 1 regulatory subunit 12A)
- RERE (arginine-glutamic acid dipeptide repeats)
- PHIP (PHIP subunit of CUL4-Ring ligase complex)
- IMMP2L (inner mitochondrial membrane peptidase subunit 2)
- RPL35A (ribosomal protein L35a)
- MARCKS (myristoylated alanine rich protein kinase C substrate)
- NUCKS1 (nuclear casein kinase and cyclin dependent kinase substrate 1)
- RPS16 (ribosomal protein S16)
- POTEF (POTE ankyrin domain family member F)
- CDH10 (cadherin 10)
- SETD5 (SET domain containing 5)
- MED13L (mediator complex subunit 13L)
- FTL (ferritin light chain)
- JMJD1C (jumonji domain containing 1C)
- PCDH9 (protocadherin 9)
- HSP90B1 (heat shock protein 90 beta family member 1)
- TOP2A (DNA topoisomerase II alpha)
- TENM3 (teneurin transmembrane protein 3)
- MDK (midkine)
- DST (dystonin)
- RPLP0 (ribosomal protein lateral stalk subunit P0)
- PCLO (piccolo presynaptic cytomatrix protein)
- COL5A2 (collagen type V alpha 2 chain)
- RPL23 (ribosomal protein L23)
- WSB1 (WD repeat and SOCS box containing 1)
- SYT1 (synaptotagmin 1)
- RBPJ (recombination signal binding protein for immunoglobulin kappa J region)
- FN1 (fibronectin 1)
- MRPS6 (mitochondrial ribosomal protein S6)
- ATP5F1B (ATP synthase F1 subunit beta)
- MEIS2 (Meis homeobox 2)
- IGF2BP3 (insulin like growth factor 2 mRNA binding protein 3)
- B2M (beta-2-microglobulin)
- KPNB1 (karyopherin subunit beta 1)
- RALGAPA1 (Ral GTPase activating protein catalytic subunit alpha 1)
- P4HA1 (prolyl 4-hydroxylase subunit alpha 1)
- PDE4D (phosphodiesterase 4D)
- TUBA1B (tubulin alpha 1b)
- ZFP36L1 (ZFP36 like 1 zinc finger CCCH-type)
- NTM (neurotrimin)
- MAP1LC3B (microtubule associated protein 1 light chain 3 beta)
- MT2A (metallothionein 2A)
- COTL1 (coactosin like F-actin binding protein 1)
- BPTF (bromodomain PHD finger transcription factor)
- TXNRD1 (thioredoxin reductase 1)
- SOX5 (SRY-box transcription factor 5)
- CRISPLD1 (cysteine rich secretory protein LCCL domain containing 1)
- SKIL (SKI like proto-oncogene)
- KMT2C (lysine methyltransferase 2C)
- PCBP2 (poly(rC) binding protein 2)
- CENPF (centromere protein F)
- TMOD3 (tropomodulin 3)
- TPT1 (tumor protein, translationally-controlled 1)
- ZBTB20 (zinc finger and BTB domain containing 20)
- USP34 (ubiquitin specific peptidase 34)
- MAP4 (microtubule associated protein 4)
- ADNP (activity dependent neuroprotector homeobox)
- SLC38A2 (solute carrier family 38 member 2)
- PDIA3 (protein disulfide isomerase family A member 3)
- MBD5 (methyl-CpG binding domain protein 5)
- RPS19 (ribosomal protein S19)
- ERO1A (endoplasmic reticulum oxidoreductase 1 alpha)
- PIAS1 (protein inhibitor of activated STAT 1)
- ADGRL2 (adhesion G protein-coupled receptor L2)
- RPLP1 (ribosomal protein lateral stalk subunit P1)
- RASAL2 (RAS protein activator like 2)
- ZNF638 (zinc finger protein 638)
- RPL28 (ribosomal protein L28)
- RNF13 (ring finger protein 13)
- TCF12 (transcription factor 12)
- PGK1 (phosphoglycerate kinase 1)
- APLP2 (amyloid beta precursor like protein 2)
- WASF2 (WASP family member 2)
- RPS12 (ribosomal protein S12)
- ANKRD33B (ankyrin repeat domain 33B)
- RPL30 (ribosomal protein L30)
- BBX (BBX high mobility group box domain containing)
- ADAM9 (ADAM metallopeptidase domain 9)
- TBL1XR1 (TBL1X/Y related 1)
- ARHGEF12 (Rho guanine nucleotide exchange factor 12)
- KTN1 (kinectin 1)
- ERBB4 (erb-b2 receptor tyrosine kinase 4)
- GNAS (GNAS complex locus)
- GBE1 (1,4-alpha-glucan branching enzyme 1)
- OGA (O-GlcNAcase)
- TOX (thymocyte selection associated high mobility group box)
- VPS13B (vacuolar protein sorting 13 homolog B)
- PLEKHA5 (pleckstrin homology domain containing A5)
- DEK (DEK proto-oncogene)
- NR2F1 (nuclear receptor subfamily 2 group F member 1)
- PGAP1 (post-GPI attachment to proteins inositol deacylase 1)
- CDH6 (cadherin 6)
- PARD3 (par-3 family cell polarity regulator)
- SEPTIN7 (septin 7)

Gene set: Tazarotene_NCI-H661
Tazarotene perturbation in NCI-H661 cell line (Tahoe Therapeutics)
